OXSR1
Homo sapiens, Enrichr library LINCS L1000 CRISPR KO Consensus Sigs

Set type: genes differentially expressed after knockdown, knockout, mutation or overexpression of the named gene
Resource: https://maayanlab.cloud/sigcom-lincs/#/Download

Up-regulated or higher (246):
IL17RB, PSMG2, CRELD2, GLDC, SERPINF1, LITAF, IMPA2, MX1, HAL, CLEC2B, CLDN8, TMEM255A, APOBEC3G, STK10, PRKX, HOXB6, FGB, DPP4, SCRG1, EGLN3, ANO1, KHDRBS3, SNX10, PLAT, ERAP2,
CAPN6, ASPN, TMED7, MMP1, MOXD1, BHMT2, MPPED2, SRPX2, MMP11, PDZK1, SOBP, ASS1, SULF1, C3, AMPH, MPZL2, SDC1, HSPB1, SORL1, SLC5A6, WWTR1, PLAU, EMP2, CPE, COL9A3,
ABHD2, TMEM204, RGS5, ITM2C, LAMP5, PDE4B, PIGP, SPRED2, LPAR6, PRDX2, GDF15, PTGIS, COL11A1, CBFB, PTPRZ1, FGL2, CAMLG, TCF21, P2RY14, FILIP1L, NCAM1, RNF130, BMP4, HGD, PITPNC1,
EPYC, ORM1, APOC2, FABP1, ELP1, PCDH17, ZDHHC6, SIM1, DAD1, PSMB3, POSTN, PCLAF, HLA-DRA, EFEMP1, ASF1A, CREB3L2, S100A7, CALML5, CTSK, F2RL1, AGT, EIF3H, CCL19, PIPOX, MMP12,
PLA2G2A, CXCL14, PDZD2, ARL5A, SPARCL1, GCNT3, SAMD4A, NCAPD3, CTSC, DKK1, PLEKHA1, COL10A1, FCGBP, PYCARD, FAM3C, IL1RAP, PLOD2, WASHC4, IFIH1, ADGRG6, GPM6B, EPCAM, PBX3, ACTA2, PLVAP,
MSX1, EGR3, PRR7, ALDH1A3, OLFM4, PTGER3, DMD, AEBP1, LYN, SRSF6, EAF2, ST6GAL1, COL3A1, CCN2, ABLIM1, ITIH5, SERPINA3, MKI67, POP5, ALDOB, TNFRSF10B, COLEC11, FOXO1, BSPRY, SORD,
REV3L, A2M, NDUFA8, FABP7, RUFY2, TCL1A, FXYD6, ATP11B, CDC45, ELOVL2, RAB25, HOPX, HSPA12A, AGPAT5, USP18, CELF2, PEG3, ENPEP, AZGP1, GSTT1, F2R, SPRY4, BAX, RAPGEF5, VPS72,
TMX2, CD200, PLN, SERPINA5, DEFB1, SPOCK1, GOLGA8H, GUCY1A1, MMP3, PIR, DCPS, CST6, HOXA5, HMGB2, HIGD2A, TMT1A, PTPRN2, HIBCH, TMEM176B, HNRNPAB, QRSL1, GAPDH, ATIC, IQGAP2, PDE8B,
LCN2, MTUS1, AHCY, F12, CDH19, AHCYL2, UXS1, ACP6, RARRES2, SPARC, GATM, TBC1D16, ST14, COL15A1, KRT23, CALML4, TAOK3, TLK1, NUDT9, MREG, PCK1, KDELR3, CLEC11A, CAMK2N1, THBS2,
CCL20, PDIA3, SERPINA1, LAMA4, RRM2, CLDN10, TCF4, PROM1, NUSAP1, AHNAK2, PTTG1, SCG2, SPATS2L, MAN1A2, TAC1, MGP, IGFBP5, SORBS1, PALMD, BPGM, C7

Down-regulated or lower (243):
ACAT2, ACKR1, ACTA1, ACTB, ACTC1, ADAMTS1, AK4, AKR1C3, ALCAM, ALDH3B1, ALOX5, APOC1, ARF6, ARMCX2, ARMCX6, ARPC4, ASNS, ATP2B1, ATP6V1D, AUTS2, BAG3, BAMBI, BASP1, BCAM, BCAT1,
BCL3, BEX1, BEX3, BHLHE41, C2CD5, C5AR1, CA12, CBS, CCDC92, CCNG2, CD163, CD320, CD55, CD79A, CFD, CGA, CHAC1, CHGB, CKM, CLCN3, CLIC5, CLU, CMAS, CPA3, CPB1,
CPS1, CRYAB, CST2, CST3, CSTA, CUL2, CXCR4, CYBB, CYP4B1, DAPK1, DCLK1, DMBT1, DNAJC12, DNM1L, DSE, DUSP2, DUSP5, EEF1A2, EHD1, EHD3, EIF1AY, EIF1B, ELF3, ENAH, ENO3,
EPHA2, ETNK1, EZR, FABP5, FAM13A, FBP1, FCN1, FLNC, FLRT3, FOLR1, FPR1, FST, FUT8, G0S2, GALC, GATA2, GBE1, GJA1, GRN, GSTM3, GSTP1, HACD1, HBD, HDC, HK2,
HLTF, HMGN3, HSPB7, HSPB8, IFI30, IGFBP2, IGFBP4, IGFBP6, IL10RA, IL1RN, IL7R, INA, ITGB2, ITGBL1, JARID2, JCHAIN, JUP, KDM5D, KLHL41, KLK11, KRAS, KRT13, KRT14, KRT15, KRT17,
KRT19, KRT7, L1CAM, LBH, LCP1, LDB3, LEPR, LST1, MAFB, MAP7D1, MARCKS, MARCKSL1, MB, MLF1, MMP19, MN1, MNDA, MTCL1, MYBL1, MYH2, MYL1, MYL2, MYOT, MYRF, NAV3,
NCF2, NDNF, NEFH, NEFM, NELL2, NETO2, NFYC, NKX3-1, NPC1, NRIP3, NTS, NUDT11, NUP58, OGDH, OPTN, OSBPL11, OXSR1, PCLO, PDGFC, PEG10, PENK, PF4, PFN1, PKM, PLAUR,
PLBD1, PLEKHA5, PMP22, PNMA2, PPARG, PPBP, PPP1R3C, PPP3CA, PRAME, PTGDS, PTP4A2, PTPN13, PTX3, PVALB, QSOX1, RAB21, RAF1, RPS4Y1, S100A12, SCGB1A1, SELENBP1, SERPINB2, SERPINE2, SLC16A6, SLC25A4,
SLC2A3, SLC36A1, SLC38A2, SLC39A8, SLC7A11, SLC7A5, SLC7A8, SLCO1B3, SLN, SRGN, SSBP2, ST18, STC2, SUPV3L1, SYNC, TACSTD2, TBC1D9, TBX3, TCN1, TENT5A, TFPI2, TGM3, TM4SF1, TNFAIP2, TNNC1,
TNNT1, TOB1, TP63, TPD52L1, TPSAB1, TPSB2, TRIM16, TSPYL5, TUBB6, TUFT1, TXLNA, UBP1, USP22, VEGFC, WDTC1, WT1, XK, ZDHHC11
